Gene set: LJP006 LNCAP 24H-sirolimus-1.11
Species: Homo sapiens
Database: Enrichr library LINCS L1000 Chem Pert
Set type: genes differentially expressed after treatment with a drug or compound
Resource: https://clue.io/

Up-regulated or higher (66):
- GPRC5B (G protein-coupled receptor class C group 5 member B)
- SPATA20 (spermatogenesis associated 20)
- CD44 (CD44 molecule (IN blood group))
- ATP9A (ATPase phospholipid transporting 9A)
- ABCC4 (ATP binding cassette subfamily C member 4 (PEL blood group))
- MYBPC1 (myosin binding protein C1)
- GJA1 (gap junction protein alpha 1)
- ABCC1 (ATP binding cassette subfamily C member 1 (ABCC1 blood group))
- RPL31 (ribosomal protein L31)
- TENT5A (terminal nucleotidyltransferase 5A)
- SGK1 (serum/glucocorticoid regulated kinase 1)
- MAOA (monoamine oxidase A)
- MARCKSL1 (MARCKS like 1)
- SH3BGRL (SH3 domain binding glutamate rich protein like)
- PTPRE (protein tyrosine phosphatase receptor type E)
- RASSF2 (Ras association domain family member 2)
- PTN (pleiotrophin)
- SYT1 (synaptotagmin 1)
- GOLGA8A (golgin A8 family member A)
- SLC4A4 (solute carrier family 4 member 4)
- JAG1 (jagged canonical Notch ligand 1)
- PENK (proenkephalin)
- P4HTM (prolyl 4-hydroxylase, transmembrane)
- MARCKS (myristoylated alanine rich protein kinase C substrate)
- ITGAV (integrin subunit alpha V)
- TUSC3 (tumor suppressor candidate 3)
- IRS1 (insulin receptor substrate 1)
- BASP1 (brain abundant membrane attached signal protein 1)
- RFTN1 (raftlin, lipid raft linker 1)
- ABHD2 (abhydrolase domain containing 2, acylglycerol lipase)
- HNRNPD (heterogeneous nuclear ribonucleoprotein D)
- CHI3L1 (chitinase 3 like 1)
- CPE (carboxypeptidase E)
- GATA2 (GATA binding protein 2)
- ARF3 (ARF GTPase 3)
- IGFBP7 (insulin like growth factor binding protein 7)
- SNAP25 (synaptosome associated protein 25)
- GOLM1 (golgi membrane protein 1)
- ZMIZ1 (zinc finger MIZ-type containing 1)
- COLEC12 (collectin subfamily member 12)
- LYN (LYN proto-oncogene, Src family tyrosine kinase)
- IGFBP3 (insulin like growth factor binding protein 3)
- GOLGA8B (golgin A8 family member B)
- NDRG4 (NDRG family member 4)
- SORBS3 (sorbin and SH3 domain containing 3)
- SNN (stannin)
- FOLH1 (folate hydrolase 1)
- ROGDI (rogdi atypical leucine zipper)
- PRKAR1A (protein kinase cAMP-dependent type I regulatory subunit alpha)
- ETV1 (ETS variant transcription factor 1)
- ZC3H12A (zinc finger CCCH-type containing 12A)
- MME (membrane metalloendopeptidase)
- EHD3 (EH domain containing 3)
- IRF7 (interferon regulatory factor 7)
- LAMA3 (laminin subunit alpha 3)
- GNAI1 (G protein subunit alpha i1)
- RGS4 (regulator of G protein signaling 4)
- PRKCD (protein kinase C delta)
- IGF1R (insulin like growth factor 1 receptor)
- IRS2 (insulin receptor substrate 2)
- PLEKHB1 (pleckstrin homology domain containing B1)
- BCHE (butyrylcholinesterase)
- DST (dystonin)
- MAGED1 (MAGE family member D1)
- F5 (coagulation factor V)
- TUBA1A (tubulin alpha 1a)

Down-regulated or lower (97):
MKI67 PSAT1 MELK NCAPG RAD51C SERPINB1 CDK1 BIRC5 ZWILCH PLAC8 CKS2 PCK2 KIF14 APOBEC3B YARS1 DTL S100P SUV39H1 PPP2R3C LBR CDC25B MTHFD2 TEX10 MAMLD1 EBP
FABP1 ATAD2 LMNB1 CCL20 DHRS2 EZH2 CEBPG OIP5 CDKN3 JUN BUB1 SLC1A4 MYBL2 PLK1 ASPM LMO4 NUSAP1 KIF4A IARS1 TOP2A CKS1B PHGDH MCM10 STC2 ASF1B
TRBC1 GATA3 FEN1 SLC3A2 ASNS MARS1 TPX2 RPL39L PBK GOT1 FOXM1 ERAP2 H4C3 TRAF3IP3 CDC27 DDIT4 PMAIP1 PTP4A1 GARS1 CEP55 SLC7A5 EIF4EBP1 AURKB NIBAN1 SLC7A11
CLIC4 RRM2 NUPR1 CENPF DDIT3 UPP1 CD69 CCNA2 CCNB2 EXOSC8 UBE2S LRIF1 CENPA IGHM WARS1 CHAC1 MAL GPR171 CDC6 IFRD1 CHEK2 NEK2
